GSE239688 4 V 0 CANAGLIFLOZIN HUMAN
Homo sapiens, Enrichr library RummaGEO DrugPerturbations 2025

Study: GSE239688
Set type: genes differentially expressed after treatment with a drug or compound
Resource: https://rummageo.com/

Up-regulated or higher (1354):
SLC25A43, SCD5, ST3GAL2, MSH3, EPN1, PTDSS1, FCRLA, SPART, CXCL5, BIN1, PRKCH, ZBTB1, COL6A1, FBXO43, FYB1, TTC22, RIPK2, SHB, OXTR, SOCS5, ALS2CL, INF2, DKK1, DDX18, PDS5B,
FADS2, BHLHE40, LRCH2, APCDD1L, CDH19, TOX4, TMPRSS4, PGBD1, HSPH1, UAP1, SCGB1D1, MAP4K4, PGM5, SNX16, CALM1, SYPL1, FSCN1, ATP2B1, PPP1R12A, ZNF775, PRKCZ, KRTAP1-5, GRAMD1A, ST3GAL6, C1GALT1,
TLE1, ARV1, PHLDA1, PFDN1, HERC6, ZNRF1, MGLL, PRICKLE1, ERCC6L, PRKRA, DNAJB6, GRINA, GNA12, APOBEC3C, UBTD2, HLA-B, CCNY, IL4I1, ZNF703, RTL8B, CABYR, PALM2AKAP2, H4C15, PLAT, KPNA4,
THG1L, CNN2, CPM, ZNF185, SLC8B1, KLF10, ZEB2, BDKRB2, B4GALT4, LGALS3, SLC2A4RG, PPP3CB, SLC36A4, CPA6, ACSL4, SDC4, DNAJC9, PLSCR3, OAS1, PLAUR, IWS1, PLIN2, IL37, C3, ITM2C,
COX7B2, CDCA7L, GOSR2, C12orf75, GPR68, GM2A, MAP7D1, MISP, ANXA11, WNT7B, ERAP2, KCNMA1, WNT3, SUSD1, PITPNC1, ADRB2, PHF19, BOC, PDPK1, CMC4, CTSZ, ASS1, PTTG1IP, C3orf18, PDXK,
SSR3, IL33R, PROCR, GPR87, MSN, TXNDC5, ATP10A, WLS, DCBLD2, RBP4, CFAP20DC, IL17RC, MICB, IL32, ACAA2, ARF4, MAPKAPK2, PLK2, SEPTIN10, CDR2L, VSTM5, CHST2, TMEM167B, L3HYPDH, LAPTM4B,
ACKR3, GPN1, ENO1, SEPTIN6, OSR1, CBX1, FBXO34, TGIF1, ST3GAL4, HMGA1, NTNG2, TSPYL5, ADGRF4, FKBP9, PFKP, HERC4, BACE2, RSU1, PDCD1LG2, CCNJL, EXOC1, GRB2, C3orf52, RCN3, TNFAIP8,
EIF2S1, S100A8, CAPN2, GBX2, RAP2B, CD24, VEZF1, EIF2D, GPR153, TWIST2, SHC4, BNIP3L, ITGBL1, JAG1, YWHAZ, VTI1B, SLC9A7, MSANTD3, DTX3, PID1, SIRPG, FCGRT, FUT8, RTN4, PEX19,
C11orf24, SUMO2, NUDT11, SDC1, PDE1C, SEC14L2, MAPRE1, VOPP1, SOCS3, ZNF251, CPNE1, UBE2D1, H2BC5, MTDH, TPD52L2, MMP14, ALDH3A1, ZNF613, NFIL3, SOCS2, B2M, PTGFR, OLFML3, RASSF8, CSTB,
CCDC69, EIF3C, HDGFL3, GNB4, HIF1A, LDHA, POLG2, TMEM254, KLHL20, ZNF558, SLC20A1, KIF7, WDR89, GNPDA1, AXL, VEPH1, ZNF611, CPA4, TCERG1, ARK2C, PLCL2, ZNF35, FYN, SHISA3, LSM12,
LIMD2, C6orf118, PFN2, KIZ, TRIP10, ACTBL2, TLR2, TFE3, SNN, PTK7, NFE2L3, HTRA1, PALS1, DERL1, ZNF266, MAP3K20, BCAS3, CLDN1, TGFA, IFIT1, PIGT, DYRK3, SH2D5, SLC38A6, DENND3,
NRG2, OR2W3, TTC7B, GAS6, TVP23C-CDRT4, ACER3, BCAR3, GOLGA4, DGAT1, GCC2, ACOT9, PABPC4, SPINK6, CD59, PTPN22, RDH10, KRT80, COL8A1, STC2, SLC16A9, POTEF, C1orf174, VEGFC, ANXA1, PARD6G,
STK17A, DLGAP5, CSF3, ARSJ, SP100, DHX34, AP1S3, NCAPG, BCL2L1, LYPD3, NGF, SPTLC3, LOXL1, RASSF4, P4HB, ELAVL2, CCDC80, RIPK4, CACNA1S, PRSS58, SUV39H1, WNT7A, OLA1, UBTD1, KIF20B,
ASAH2B, ERO1A, TBC1D1, ANXA5, TNFRSF6B, DPF3, GPRC5C, MATN2, TOLLIP, HS3ST1, P4HA2, CREG2, CRISPLD1, ZNF433, SGO2, BCL10, BAHD1, NPAS2, SLC38A2, HLA-A, RASL11A, TMEM39A, GLRX, SAMTOR, TMC6,
CIP2A, VSIG2, GPCPD1, GNAS, ZFP36L1, ZNF7, TMEM44, SPRY2, IL27RA, CEP57, DUSP5, GPC1, HLCS, MPP4, SAR1A, SLC35F2, CD99, SHFL, FRMD3, WNT5A, CASP4, ANXA2, RNF114, PLA2G4A, UGCG,
SMOX, DDX60L, ARRDC3, SUN3, LPAR1, PEX10, PEX2, LXN, FAM111A, PABPC1, TSPAN6, ATG7, VSIR, REEP6, ACSF2, DHX36, RAD21L1, SLCO4A1, NDRG1, RAC2, MCRIP1, SSPN, GLT8D2, EPAS1, PJA1,
MACC1, CHRAC1, KRTAP2-3, MAPKAPK3, LAMB1, ADA, COL16A1, STC1, ETV5, VMA21, SMYD2, MOK, CALB1, RPH3AL, DHFR2, CD99L2, EFEMP1, CNRIP1, PI4K2A, ZNF385D, FAM117A, DDOST, DDX5, KLHL4, ADAM8,
UXS1, EIF5A2, ZNHIT6, EMILIN2, CHN1, SERPINB7, SWAP70, CABLES1, SLC33A1, ZNF248, HDAC11, JAK1, PTGS2, FGFBP1, CFL2, BRINP2, SLCO1B3, AIDA, PINK1, PLSCR1, PAPSS2, HSF1, ARTN, IQCJ, NCOR2,
BASP1, ADAM21, KAT6B, KLF6, CEP112, WSCD1, SLTM, MACROH2A2, UBL4A, CCDC88A, OAS2, AIFM2, PSMD12, CASP14, TMEM263, IL1B, FOXP1, SERPINB3, CREM, TRHDE, GALNT2, LRRC59, FLII, SPATS2L, TTC14,
GBP2, MMP3, ESM1, TTC39C, PLEKHA2, NFKBIZ, S1PR2, ULBP2, EIF3H, SERPINB2, PLS3, TNIP1, STAM2, DEPP1, FCHO1, SOX21, SERPINB8, SERPINH1, KAZN, SAMD9, PPP4R1, SRPX, ITGB1, ZNF699, PRPF40A,
KRT75, ANGPT1, PLOD1, MSANTD4, FJX1, ARHGAP27, SAMHD1, HDAC9, NPEPPS, PDGFC, TPD52, UBASH3A, SNX21, POLR3A, KRTAP4-9, S1PR1, LY6E, RANBP3, NRBP1, KRT6A, CAMK1D, IFNGR2, SCNN1D, ENTPD3, ARF6,
ZNF697, CXCL6, CMTM7, DNER, FRMD6, VPS37B, VEGFB, BIRC3, RIGI, TPBG, CHURC1-FNTB, SGK1, CCDC102A, HBEGF, SEC14L3, TOP1MT, LOXL2, MLLT11, SRBD1, P3H2, PAFAH1B2, EHD1, ATG14, FOXL1, CLCF1,
NHERF2, IFI44L, KLHL5, UBE2W, SQLE, ADRA1D, KCNH8, DTX2, SH3BP5L, TRPC4AP, NUBPL, SH3BGRL, AFMID, MCAM, KCNJ8, CCL20, COX11, GNPNAT1, ADGRE5, SLC25A21, TRMT5, CCRL2, CYRIB, IQCJ-SCHIP1, SIRPD,
PPIF, ACTN1, HOXA11, IL31RA, LARP6, CD274, ZNF766, TUBA1C, DBN1, SLC45A3, RIN2, ADORA2B, OAF, LSG1, UNC13D, RNF145, UBE2Q2, MYO1B, RASA3, UPP1, KRT81, STAT1, ARHGAP22, TGM2, SGCB,
ADSS2, BCAS4, STK39, ARSI, VEGFA, ZNF350, ANXA10, ETS2, PCDHB16, PRDX1, MYD88, SLC16A1, SGMS1, PTPN2, NAB1, SLC2A6, TES, MAP2K1, S100A6, LZTS3, CUEDC1, ZYX, PBXIP1, TMX1, B3GNT5,
ERLEC1, P3H1, FOSL1, SPATC1L, S1PR3, TTC9C, PORCN, LTBP1, ATP6AP2, CDIN1, FAM43A, FMNL3, LRIF1, TXNRD1, C11orf68, VAT1, VAMP3, ETNK2, IFITM3, PIGC, PLA2G15, WWTR1, DUSP4, HOMER3, FSTL1,
EHHADH, H2BC4, AJUBA, SUPV3L1, ITCH, KCNG1, FZD2, ITGA6, NIBAN2, FHL2, IFIT3, SLC35E1, LMAN1, SMC6, IL13RA2, SBSN, SRP68, KHDRBS3, ASPHD2, FGF5, RFTN1, MKRN2, MB21D2, NME4, EXT1,
DUSP6, ADGRF1, RASSF6, SEMA7A, PRXL2B, EPGN, GPR176, PDLIM1, HPCAL1, POLR3G, CHMP2B, TSPAN5, MFGE8, CMTM6, INHBA, SLC25A24, LDOC1, CTSB, APH1B, FKBP1A, SND1, PLA2R1, DAGLB, ARHGEF3, CEP76,
CLINT1, CDC42EP4, TPM3, CENPI, SOD3, MOB3C, MAGED1, PTX3, TMEM156, TGFB1, ZNF671, LRRC38, ATG16L1, EPHB2, ZEB1, AMOTL2, TMEM43, CPT1C, SOD2, AMIGO2, CCN2, SMURF2, TGFBR2, SERPINE2, SRPX2,
ACTR3, LDB2, ZNF432, POPDC3, CCN3, MRAS, SYNJ2BP, MAP3K8, ARMC7, FSD1, UBE2V1, PKIA, GPR161, TRABD2A, DAW1, LHFPL6, FRMD5, TBC1D23, CEP41, ANXA3, MEIS2, ERGIC2, GBE1, RSF1, INSIG2,
CERCAM, MCOLN3, GPR157, GDPD5, ZNF354A, PGM1, CTSA, RRAS, COTL1, PRPF38B, INPP1, ABHD8, PTPN12, MAPK1IP1L, F2R, ZDHHC3, RPS6KA4, VPS26C, NT5E, LRATD2, RORA, APMAP, GNG2, KRT7, MYCBP2,
CDKN2B, PLCD1, CPOX, ABLIM3, ERRFI1, CCDC50, EVC2, DNAJB1, TIMM23B, TM4SF1, TMIE, OPN3, LAMA4, CKAP4, BNC1, APP, TMEM185A, NECTIN2, CRTAP, PXDN, ECD, DLC1, TRNP1, SDF4, MBOAT1,
TOR4A, MALL, EHD4, HCAR1, ADPRH, RGS19, ATL1, IGF2BP2, MREG, SHISA4, PPARG, MRE11, EPHA2, LOXL4, RUNX3, RNF182, SCNN1B, KTN1, ARAF, ULBP3, SMIM3, NCBP2, ZBTB18, GRK5, HLA-C,
ARHGDIB, PYGL, PXMP2, CDH2, MELTF, ZNF827, SMC4, F2RL1, PALM3, PARVG, HM13, MT2A, HRNR, PRCP, ZFYVE1, C1QTNF1, CHST11, TMEM230, SRR, CLMB, GPRC5B, LAMB3, FGF14, NCF2, PPP2R5E,
COL13A1, FOXA2, MYO7B, DGAT2, TSPAN2, CDC37, IL11, SIRPA, GPR39, LCN2, IL13RA1, MLKL, GLIPR1, TFAM, PRKAR1B, AURKA, MICOS10-NBL1, SPOCD1, ARSK, FTSJ1, ZWINT, MED6, KRT85, MIMS1, CD70,
SPEG, HEY1, NMT2, GJD3, HSD17B2, SPRED1, MXRA7, ZNF707, C8orf58, SLC9D1, NCEH1, CLDN11, MX1, SIRPB1, LRRC20, SHH, EIF2AK4, TBX2, ROBO4, UBE2Z, PDIA3, SERPINB4, IL4R, CD68, CMTM3,
UBE2L6, RHOG, NCK2, TOMM34, GALNT3, NRP1, VGLL3, IFNAR2, KLF5, AMPD3, FBXO27, HMGA2, SMAD3, MMD, EXT2, RALB, RPS6KA5, NXPE3, PLEK2, TIPE1, ARHGAP9, NAA30, CDA, OBSL1, TFAP2C,
YIPF5, CTSC, DSEL, CERK, MOXD1, CPZ, REPS1, PLCD3, PXK, FZD8, DCBLD1, CPQ, HHEX, FBLN1, ABHD6, MCFD2, GORASP2, RELB, SEC13, SIX1, ARL4C, METTL13, MACIR, CHST7, MOSPD1,
UBA7, CCR1, PRR11, ALCAM, ACOX1, CALU, GALNT6, RECQL5, NOTCH2NLB, SLC16A3, VMP1, TGFB1I1, SUGCT, TLE4, AZIN2, PDGFA, CHRNA1, GRN, EMP2, RND3, NGEF, MSRB3, FBLN2, LPXN, FEZ2,
ZNF281, NXN, IGF2, ANO10, CNIH3, COMMD9, APOBEC3G, ARMC1, SPTSSB, AOX1, SLC39A13, ZNF845, BMERB1, STK38, MEAF6, GSDME, IKBKE, PARP10, CCNA1, GMNN, SEC23A, CAP1, OSBPL6, BAG2, HHIPL2,
ITGA3, PPP1R21, SLC22A17, RBMS1, NR2F2, PHC2, CASP8, ZNF71, PHF20L1, ACOT7, GLIS1, COMMD3-BMI1, ANXA6, FBXO32, INHBB, FAM149B1, KYNU, CCBE1, SOWAHC, MIMS2, PHLDA3, MRC2, MYEOV, SLC4A7, NLRC5,
PROSER2, KIFC3, HCLS1, POU2F2, CC2D2A, TSPAN15, PTN, NIPAL4, CXCL1, TNFRSF21, TNFRSF19, CXCL3, CAV1, SLC16A14, CFH, TMEM38A, MAX, PKP1, PPP1R2, BMP4, ANTXR2, OPTN, ICAM1, PDLIM4, DCAF4,
WASHC2A, YWHAQ, JKAMP, CSGALNACT2, LAMC2, PLOD2, TFCP2, PARD3, TNFRSF12A, PTK6, SLC66A3, INSYN2B, RASGRP3, NUDT19, RFX8, EN2, SERPIND1, RPE65, TUBB, RBM7, SEPTIN9, CTSV, CSF2, S100A3, SYAP1,
USP4, BOK, SLC49A4, AGPS, PSEN1, HTATIP2, CNN3, PHLDB2, GORAB, ZSCAN5A, TPRG1L, IFIT5, TIPARP, GBP1, ZNF813, FERMT2, TAF1B, TCIRG1, KCNN4, ANKRD13C, OSGIN2, SPATA12, CORO1C, OSBPL1A, PPP3CA,
GCNT2, CPED1, GLIPR2, PLP2, HS6ST2, ASB2, FST, SLC37A2, ARL8B, ATF5, IRF7, ORAI2, NECAP2, ADM, ZCCHC24, RNF11, SLC25A16, ARHGAP29, RAP1B, TBC1D17, DSE, NHERF1, SLC35E4, AP2M1, GPX8,
CTSS, TBXAS1, SOX7, CYP1B1, KPNA2, FGF1, CENPL, BMAL2, EFNB1, CLMP, TNFRSF11A, DVL1, NPRL2, EVA1A, NECTIN3, GSPT2, ACBD3, KDM1A, IER3, SERP2, SAMD8, APBB1, TGFBI, GNAZ, SAMSN1,
GNB5, METTL8, PLIN3, IL33, SYTL4, EPB41L3, HMGCLL1, HAS2, ATP6V1C1, RUNX1, PEA15, TWSG1, RHBDL2, HNRNPA3, PDGFD, HLA-E, TSPAN4, EMP1, B3GALNT1, ZBED2, FGF13, SECTM1, ACTG1, LIX1L, REEP2,
TFPI2, LTB, REEP3, RTF2, YKT6, CYP26B1, MATN3, TMEM92, VIM, CASP1, STING1, RHOQ, TERF1, BIRC2, CAV2, CNTNAP3, MSH2, PGK1, IRAK2, PECAM1, EFHD2, GSDMD, GRAMD2B, CCDC82, ASPH,
COL18A1, IL7R, IRF1, PDIA6, NAA50, RIN1, NT5DC2, C1S, BRSK1, GNAI1, STIMATE, TACSTD2, SERPINB5, SEMA3A, DHRS3, NEK1, PPDPF, C1R, RAB12, RMDN1, GNB1, SGCD, EIF2S3, SNAI2, TFG,
ETS1, ALDH7A1, NSFL1C, C6orf141, KDELR3, SPSB1, MAFF, ZGPAT, HOXA9, ETV4, AZIN1, SH2D2A, CAMK2G, IFITM2, ADO, RCAN1, P4HA1, PYGB, CTHRC1, BLCAP, CD44, LPCAT1, APBA2, ZNF197, STK32B,
TSC22D1, ADAMTS12, ZNF175, MAP1B, EN1, ERICH5, CDH11, VCF1, ZC3H12A, TTC27, STX2, STYX, GPAT3, PPP1R18, ALDH1A3, ANKMY2, SLC22A4, SERPINE1, PRNP, MYL9, CFB, FAM20C, ANKRD29, OPRL1, GFPT2,
LURAP1L, CCDC15, FAM107B, DRAM1, FXYD5, LIF, FBLIM1, HSPA1A, ZNF600, SCEL, AK1, ITGB2, BICC1, APOL6, PRORP, PLAU, PLPP6, NTN4, VPS16, PLTP, SHISA2, HAS3, TMSB4X, CUL2, SLC35F5,
SH3KBP1, TAF1A, VPS26A, KCNK6, COL6A2, PSMD2, DNPEP, HES2, RHOF, LGALS3BP, FAM133A, TUBGCP5, WDSUB1, RBM24, UBE2G2, BHLHE41, AKT3, NRBF2, ARHGAP24, PDLIM7, SMARCA1, THBS1, TRAM1, ACP6, H2BC9,
BID, TIMP2, PTGER2, LPCAT4, NEFL, GRB10, IL23A, DTD2, RMP64, TBX1, ZNF579, HERC5, PTHLH, IFIT2, PNMA1, RRAS2, POMGNT2, CPVL, ROBO3, FXR1, TRIM38, ABCC3, ZNF517, ANXA7, DENND2A,
ZNF415, TMEM109, RPN2, NABP1

Down-regulated or lower (1200):
SLITRK1, CNTFR, SARM1, BRI3BP, PPFIBP2, CPPED1, TRIM73, STK24, ITPKC, DUSP2, MLXIPL, AKAP9, SLC6A17, SNAP25, COG7, ZNF714, MAP7, PHETA2, NAPRT, PIM3, DMBX1, CKMT1A, CBFA2T2, STK4, CITED2,
AIF1L, BDH1, LHX9, BTG2, HOXC10, EIF1AY, ACAD9, C21orf58, MFSD2A, GRID1, VWA7, ECH1, ACBD7, BCKDHA, PLA2G3, MLLT3, NEFH, TMEM80, PAX2, DPPA5, PNPLA7, EPHX2, ARHGEF37, DAXX, ZNF385B,
KRT8, FA2H, LOC102724560, ATP6V1H, REXO5, RHOT2, DCST2, GPAT2, UNC13B, RHBDD3, NECTIN4, IL1R1, LIPE, ACBD5, EIF4E1B, SLC7A8, CAMK2N2, UNC80, SCIN, CEBPG, LMOD1, BMP8A, TTC6, SYTL5, FDFT1,
CALM3, C14orf180, XAGE1A, CCKBR, ZNF397, FGL1, FSCN2, ACKR4, AGAP2, GRHL2, VPS37A, APLP1, ZBTB8B, ENPP5, SYT5, MYO6, SLC67A1, RAB19, TLCD1, ZNF268, LPL, CSAG1, TRIM35, MTUS1, CCND1,
PBLD, NKX2-1, CXXC4, BBC3, CPLX2, EGR1, ASB4, NANOS3, CDC42EP3, MMACHC, RAB39B, SHOX2, TRPC3, DENND1C, EPN3, ZNF219, MYO1A, SYT4, ZNF570, RFLNA, NEXMIF, ACADSB, REEP4, SREBF1, ALDH1A1,
NUTM2D, LYPLA1, HCN3, CELSR3, LRIG1, SGSM3, AP1AR, DLGAP1, SYT15, MCM4, OTOP3, DHRS2, NRG3, SPATA2L, NKX3-1, KBTBD7, ZNF300, ADM2, TSTD1, VGF, IRAK1BP1, ATP6V0A1, FAIM2, MAGEA4, PACSIN1,
ZNF394, RHOU, NAPB, STK33, DOCK3, ATP5F1B, RADX, GOLT1A, SLC29A2, SLC26A3, SLC19A2, MAT1A, DTWD2, SYT7, INTS10, RAB11FIP4, ADA2, DUSP8, STMN3, STXBP5L, DEPTOR, CARD16, SLC27A3, OLFM3, MAPK12,
FGD4, FANCC, KCNQ4, GUCY1A1, PAQR6, A1CF, TTC38, NRXN2, CNKSR2, TRIT1, SPOUT1, HSPB8, FGFR3, SLC2A12, RAP1GAP, KDM5D, SOWAHB, HTR3A, BBS4, SAPCD2, AFF3, SNCA, PSTPIP2, RSKR, SLC27A2,
FGF7, CXADR, EXOC3L1, VCX3A, CHRNE, DDN, NLRP1, ZFY, ZNF48, CAMK4, BSPRY, DCAF12, C2CD5, CERS1, RGL3, PROM2, COBL, LNX1, MRPS27, TLE2, FAM184A, TAF15, KIF1A, PIGS, PIK3IP1,
SLC13A3, ZNF726, SLC5A9, PLA2G4F, EDN2, ZC3H7A, ANKRD34B, IRF2BP1, NECAP1, CCDC184, GALNT11, PKP3, PDSS1, FOXA1, SIGMAR1, CREBL2, RBMY1D, TMEM45B, NEK5, CSRNP2, CDH17, MZF1, PARM1, CLN8, PLA2G7,
ZSCAN10, SLC25A45, CLMN, GRIN3A, MYORG, SLCO5A1, HBA1, MAPK8IP1, CALCB, PNMA8A, ELAPOR1, TBL1Y, RNLS, ENPEP, VAV1, NKX2-5, CDHR5, CBX4, GRIN2D, CTAG1A, SBK1, ZNF648, IGF2BP1, IRX5, POLI,
WBP11, FZR1, ADPGK, NAGLU, BARX1, ARHGEF39, TCAF1, BCAM, DHX58, RND1, TOB1, FAM178B, FOLH1, GPX7, OR1F1, VSTM2A, ZNF790, TSPYL1, POTEI, WNK2, CALCA, GALNT15, PLPP6, SHC2, ZNF512,
TBPL1, FKBP5, HOXA7, HDAC10, MMP15, LRP11, LONRF1, OR51B4, SSX3, MEPCE, ADCY4, MARVELD2, ZNF223, ANGPTL4, LRRC26, MAGEA3, MAPK8IP2, NEMP1, SGK3, ZNF737, SLC12A8, DCAF11, SEMA6A, GRIA2, FOXD4L5,
STAT5B, GLB1L2, VAV3, EZH2, TMEM129, CTNNA1, FZD1, YBX2, PITX2, MANSC1, HSPA2, NSG1, PDZD4, ADAM22, DPY19L3, SLC22A3, PHGR1, CAB39L, FECH, EPHA3, ANO5, COL9A3, CNTNAP2, PLIN5, PGGT1B,
KLHL32, KRTCAP3, MAPT, CSPG5, LIMCH1, KCNQ2, SH3GL2, IRGQ, ACTL6B, UNC13A, PAXIP1, STPG3, RNASEL, CCDC77, HACD2, MOV10L1, DIRAS1, CCNA2, MATK, GLYATL1, NOLC1, CASKIN1, TLCD3B, OR51B5, GABPB2,
SOX5, CSRNP1, RAB3C, SH2D4A, CDK2, HOPX, SH3BGRL2, SLC39A6, TUSC3, WIF1, ANG, UCK2, ZNF502, KAT2A, PRXL2A, SMIM14, CHEK2, MAN1C1, ARHGEF16, RHBDL1, PGAM2, SCGN, FOXD4, NALF2, GADD45G,
TOX3, NFX1, PHF21B, LRRN1, STOM, C8orf48, CKMT1B, GULP1, ALKBH6, CKB, KLK15, ALPK3, LLGL2, CHPT1, DRC4, DLAT, PCDH1, ITPRIPL1, CALHM2, CDK10, SYNGR3, CELF6, PDIA2, GPRIN1, IDH3A,
HOXC13, ALDH6A1, ZNF607, SYT12, ERBB3, CYP4V2, NRARP, SYK, ST6GALNAC3, ID2, FAF1, OXCT1, PNCK, ABHD11, LIN7A, SOBP, HNF1A, PRR15L, RBM47, PTEN, SAXO6, KHDRBS2, MAGEA12, IQSEC2, FAM111B,
RASGEF1A, LETMD1, SNTA1, SEL1L3, CILP2, MXD3, ZNF728, SNCAIP, CRACD, UNC79, KLK4, MSI1, GATA2, ASMTL, CARMIL2, CES2, AK7, NEO1, WDR24, ZBTB16, MRRF, TMPO, MYO19, NEURL1B, SYPL2,
NFIB, ZBTB42, HSD17B8, RIMKLB, PPM1E, CPNE7, EPHA6, AJM1, FOXL2, TM6SF2, CDK5R2, HTR1A, ARHGDIG, LPCAT2, EPHB3, RYR1, SRMS, WDR72, LOC100533997, CPSF4, HOXC12, PLA2G6, ZNF140, NEK2, C2orf72,
DNAJC22, WDR73, PTCHD1, HFM1, SGSM1, CDKN1B, LEF1, HDDC3, CCDC85A, NRXN1, SCYL3, SLITRK2, PTGDS, STK39, APLN, COQ8B, ALG11, C2CD2L, LIPH, REPS1, LRP5, QRICH2, MYCL, TRIM3, HOMEZ,
USH1C, HAPSTR1, MAF, MTERF4, SCUBE2, ZNF736, ETV7, SLC38A4, KLF9, MB, XKR7, ST14, SNCG, MEST, ZBTB10, CEP83, FRK, GLS2, AP3B2, SYTL2, PEG10, FKBP4, PCDHA5, CPLX3, AUH,
HOOK1, LEMD3, LONRF2, PCCB, PLXDC2, SRRM3, MYRIP, HBA2, CALML4, ELMO3, CPLX1, VAX1, NCAM2, HBE1, HENMT1, CYP51A1, EXOC6, COL14A1, PLEKHH3, AP1M2, BICDL2, GABRB3, FGF11, SV2A, RASA4B,
TMLHE, MUC13, GGACT, PRMT6, TBC1D30, HGD, PDE3B, GAS2, SCNN1A, INPP5J, USP9Y, TC2N, PTH2, INSC, ESRP1, RMI1, FZD9, MEGF11, ABCG2, PFKM, ENTPD2, UNG, FOXRED1, ZNF493, PRKAR2B,
NXPH1, ACSM3, CARNMT1, PRDM13, POU2AF2, FBXO25, BEX2, MCL1, LMNB1, CDH10, ANKRD13B, HEXA, HES6, DHRS13, ADAMTSL4, TUBE1, LARP1B, MTMR9, C1orf210, ELOVL7, KMT5C, GFI1, SLAIN1, CACNA1B, FLRT3,
OVOL2, NKAIN1, BEND3, QNG1, CXCL16, TMOD2, ARL10, DHFR, CPNE4, SYNE3, PLPP5, RASGEF1B, RPS6KL1, MAP1LC3A, PAWR, IGFBP2, EDA, AZGP1, MROH6, PLPP3, CDC50B, GPR158, GLB1L, PXMP4, AMBP,
SLC68A1, TUB, AASS, SFXN2, DNALI1, SHMT1, FIBCD1, ZNF738, DDIT4L, MMUT, MDGA2, RMND5B, VIPR1, HSPB6, PRRX1, ZFP3, LINGO1, ADCY8, CACNA2D1, C1QL4, SHD, MOAP1, SLC47A1, ADSS1, DMTN,
ABCB6, FAM234B, FANCF, ADGRL2, BEND4, TBX18, ACP3, CTDSPL, RAD50, SPSB4, CBX6, P2RX5, TMEM192, HCN2, DERL3, RCAN2, UQCRC2, ARVCF, DNAL1, ARHGAP6, PCDH8, CLU, TMEM100, TRIM41, SMAD9,
TSPAN8, LRP2, SYP, MKRN3, CLPX, RNPEP, PLPPR1, TPRN, E2F2, KCNA6, HBG2, MAGEA2, STXBP6, EIF3B, KLK2, CRAT, NAPSA, MSH5, CELF3, NPDC1, DNASE1, TMEM121B, SMARCD3, NDRG2, LINGO3,
RAB6D, ZBTB8A, PTPN18, VPS36, CLRN3, MARK1, HRH3, KLF15, SYN1, IRS2, KCTD13, ACTMAP, ERI2, DEGS2, ITGAL, PMEPA1, MED12L, CENPV, PLEKHG6, KLKB1, CORO2A, WDR90, GNG4, RNF185, ZBTB37,
PCDHGA10, KDM4B, TMT1A, SELENBP1, ZFP37, CADPS2, SH3GLB2, FBXL16, CRB2, HPCA, CES3, DDX3Y, SINHCAF, HLA-DQB2, PRAF2, MZB1, POU4F2, PRRT1B, FBF1, RAB3IP, HSD17B4, ENOX1, ADGRB1, KCNH6, NXPH4,
ACADM, FBLL1, MPP2, DHRS11, NLN, CLDN7, MCCC1, PRSS21, LOXL3, MARS2, NECAB3, SMPD3, CHST6, CGN, FEZF1, PHYHIPL, SAMD11, GNAQ, RTBDN, RIPK3, PAQR4, LHX8, TFAP2D, GAL3ST1, RUNDC3A,
DOK6, SELENOP, GRK3, NPNT, C3orf70, SLC17A4, NLGN4Y, ZBTB7B, PAX5, MLF2, IRX3, PRSS41, MYLIP, TSPOAP1, CTAG2, TPPP3, TYW1B, RAB17, PRPH2, TMEM178B, COG4, CNNM1, MAGEL2, ARHGAP20, ZNF789,
ALX4, GABRA1, PGBD5, RTN2, GKN1, PRSS16, TP53, KIF12, ARMCX4, TMEM68, HBB, CARD14, PTPN20, PLEKHB1, SLC25A40, PCK2, AGPAT5, ZNF595, XCL2, SACK1F, MAPK15, RHBDD2, DEFB132, EDA2R, ZNF100,
SORBS2, ISYNA1, CEBPA, MYO5B, VIL1, WDR17, MAP4K2, MYBPC1, ERCC5, RBMY1B, RTN1, ENTREP2, CHDH, RAB11FIP3, PTPRB, FBXL15, SEZ6, REPIN1, ZNF280A, TM7SF2, ITGB5, NELL2, ENTPD1, RORC, KCNS3,
ZFP82, HES7, LRIG3, WNT8B, THAP5, IRX6, HIRA, C8orf82, TTC39B, POU3F3, DNAJC6, SPATA31C2, PDE9A, TLX1, SCG3, IGSF1, FXR2, DCHS1, ELF5, TIRAP, CHRM4, EMX1, SLFN11, TXNRD3, MACROH2A1,
RCOR2, SLC16A4, DAZAP2, STIM2, COLEC12, CBLN2, KAZALD1, C9orf152, CRB3, SLC7A5, SPOCK2, FAM174B, RASEF, HSD11B2, DOK4, SSBP2, SSX2B, C2orf68, EPHA10, CDYL2, ARHGAP8, PEX5, ZIC1, FLT4, ATP1A3,
SCRT2, SUMF2, ZNF232, MCCC2, ZNF43, ZNF76, PLEKHA4, KCNC1, MAGEA1, CLVS2, GDNF, SLIT3, STAT3, CRABP1, MYH14, BCAT2, P4HTM, SMARCD2, SLPI, SUDS3, HIBADH, CARD8, IL17RB, GGT7, EPS8L1,
FXYD3, GREB1, NOXA1, ALDH4A1, FAM222A, PPP3CA, CAMK2D, MISP3, ZNF620, RND2, SMOC1, ANKH, ARNT2, GDF6, ZNF541, IP6K3, PTGER3, FLOT2, MAZ, XKR6, DECR2, TMBIM1, MPV17L, FMOD, NKX1-2,
TSLP, CPT2, ATG16L2, ELOVL6, LARGE2, LRRC10B, CREB3L4, RTN4RL1, AGFG2, CFC1, ECHDC2, RRAGD, ODR4, PCYOX1L, GSTA3, TSPAN1, LRRC51, RENBP, CMAS, ACTR1B, GDF15, UNC119B, IRF6, ATOH8, GPRIN3,
GPR35, BICDL1, TMEM198, CELF4, PLCXD1, SAGE1, ATP12A, CDPF1, UNC5A, CDC42BPG, DPYSL5, RAB5C, CRACR2B, ZNF253, MYEF2, ZNF260, MAGEA6, CCDC28B, KCNH2, AQP3, CD19, KMT5A, LRSAM1, LRRC8A, GSR,
ALDH3A2, PTK2B, HOMER2, LUC7L2, JPH3, PRDM6, SOS1, NOP2, GRTP1, SEMA4A, ICA1, NIPAL2, SLC5A8, KBTBD6, SMPDL3A, EEFSEC, HMGCS2, ACSL6, CHRNA2, TTR, OVOL1, TMC4, C3orf80, SENP6, KCNH8,
FRMPD1, FAM50B, ERAL1, SPIDR, CDC6, MEIOC, KIFAP3, KBTBD8, FAM81A, TOPORS, SPIRE2, SUOX, CTDSP1, DNAJA4, ANK1, RELL2, GAS1, DDX53, HINT3, RASA4, NLRP4, ODAM, RASSF3, FUBP1, TMED4,
YBX3, PDE4A, KDF1, RAB40C, NPM2, ASPHD1, VWA5B2, LDHD, CNOT7, ANK2, MERTK, SPINK1, MARVELD3, PCDHGB1, RAB2A, N4BP3, PDK4, KCNQ5, RINL, TJP3, SLC17A7, IVNS1ABP, UBE2K, DOCK8, CSAG3,
ALDH1L2, PIGV, TKFC, C14orf93, SLC3A2, ZNF367, OGDHL, GRM4, CFAP91, AMER3, CA10, NAB2, RIMS1, LHFPL3, TLX2, GABRA2, PMEL, SECISBP2, PDE6B, FREM2, GK5, UTY, NPR2, CFAP73, ZNF718,
SPESP1, RGS2, MIER2, AREG, HELLS, COQ7, ACY3, TNS1, TCEA1, CDH24, CDT1, ENHO, DDC, KCNQ3, KLHDC9, FZD5, NPRL3, KIF21A, C6orf132, TTC39A, TRAF4, NDN, C11orf71, DIRAS2, MCM10,
MAPK11, KRTAP5-1, POU6F1, CHRNB2, EPS8L3, DNAH6, FRY, RAB24, ID4, ZIC2, RBPMS2, SSX2, NXF2B, SNAP91, ALPL, SDR42E1, TREX1, ATP6V1B2, ULK3, MAOB, TRIM36, CT45A10, ALDH16A1, KREMEN2, SRRM4,
CCDC125, APOA5, MAGI2, SPTBN4, GALNT8, ETNPPL, GABRB2, SLC44A4, ESRP2, GSTO2, MMAA, ZNF518A, HPN, RNF227, CABP4, PKN1, RIMS2, PKMYT1, DHTKD1, FERMT3, DGKQ, NRSN1, PAFAH1B3, NRAS, SLC35F1
